Organism: Homo sapiens
Source: Harmonizome dataset Carcinogenome Chemical Perturbation Carcinogenicity Signatures
Set type: small molecule perturbation
Association: gene-small molecule perturbation associations by differential expression of gene following small molecule perturbation
Measurement: gene expression by L1000 assay

Increased expression (9):
- SNAP25 (synaptosome associated protein 25)
- LYN (LYN proto-oncogene, Src family tyrosine kinase)
- CLNS1A (chloride nucleotide-sensitive channel 1A)
- NARS2 (asparaginyl-tRNA synthetase 2, mitochondrial)
- THAP12 (THAP domain containing 12)
- ALG8 (ALG8 alpha-1,3-glucosyltransferase)
- RSF1 (remodeling and spacing factor 1)
- AAMDC (adipogenesis associated Mth938 domain containing)
- PKN1 (protein kinase N1)

Decreased expression (6):
HEATR1 PPP2R5E SGK1 DNAJA3 C1QBP SNX7

Set: CRCGN017_MCF10A.WT.HP_24H:F20
o,o-diethyl o-(4-nitrophenyl) thiophosphate 33.99 um perturbation at 24 h in MCF10A.WT.HP (Carcinogenome)
